# pyrithyldione

Organism: Homo sapiens
Source: DSigDB
Evidence: expression signature from Connectivity Map microarrays

Down in HL60 cells (155):
SLC35H1 IP6K1 PHC1 FBXO21 ZCCHC4 JADE2 KIF1B ZBTB1 MAP7D3 NCOR1 SLC11A2 TRMO LIG3 FOXM1 ZFTA TNFSF10 CHMP1A SLC25A4 HMCES GSS ASAP1-IT1 GOSR2 LAMP5 NIPSNAP3B CELF1
PRUNE1 CMTR1 MBD5 RNASEH2B OTUD3 CAMSAP2 RET HTT ARFGAP1 WBP2 PTGS1 TNS1 TAF9B SLC30A3 GEMIN2 SCAPER GCNT1 NCF1B RHBDD3 NCF1C TBL1X VPS13A TM6SF1 HS2ST1 LRIG2
UBE3B SRD5A1 CD69 SFN H2AC19 SPRY1 ARHGAP32 SLC35E1 LPAR2 COPS8 MAPRE2 ARL17A FECH DIDO1 LOC100294341 TCF7L2 ADCY3 ACP3 TFEC MED6 WDR48 RPS6KA5 CFLAR SPG7 RAD51D
ZNF3 PPP3CB POLR1HASP INTS14 TRAF6 PPFIA1 LRBA NCF1 SURF1 RALGAPA1 PLCB1 PRKX BBS4 ARL17B ATP2B4 ATP6V0E1 TFAM GPATCH8 KIF13B MAGEH1 SOCS5 TMEM45A NFATC3 TESK2 NCOA2
NFAT5 CRNKL1 ENGASE MTF1 PHF2 H2AC18 IRF9 LOC100996709 TRAM2 GPR107 OGDH KDM7A MCM10 SKI PRRC2C KCTD2 KLHL18 CEP135 MTCL2 BICD1 TOGARAM1 ZNF576 CLCN6 PICALM PLS1
SH3BP5 EGR1 PRKAR2B LOC100127972 SLC37A4 TRMT2B SCYL3 EPS15L1 GNA11 SLC61A1 INTS9 YWHAZ SCAMP1 ACOX3 SRRM2 TJP2 WWP1 FARS2 PSME3 HACL2 CINP DBT ZNF432 IKBKB MCMBP
CWC25 PRKY NCBP3 FLNB AGL

Up in HL60 cells (413):
CDH6, SPATA31A6, PMS2P1, TRAK1, GRM8, CYP2U1, KCND3, ABCB1, SMURF1, NRG2, MUC5AC, PLCB1, KCNQ1OT1, DLC1, TIMM17A, AAK1, H3C7, BCL2L1, H3C4, ZBTB7A, DMP1, NFIB, NACA2, SGCD, IL2,
TFAP2A, FGF8, RALGPS1, FST, SLC35E3, SMR3B, DKK3, CDHR5, GAGE2C, GAS1, LILRB2, DUX4L7, PBRM1, CREM, AZGP1, C5AR1, SPACA9, LMF1, SOX5P1, GAGE12F, TSPY1, PTN, PDE6C, EEA1, ADRA1A,
HMGB1P17, SPTLC3, LARGE1, GAGE12I, ONECUT2, FGFR2, AFDN, LILRB4, ABO, FHL1, CLDN3, OTOF, XCL1, PRB3, PBOV1, USP27X, SERINC2, IGHV4-31, SPANXB1, SPATA1, CALD1, MRE11, KIF1C, GBX2, GTF2F2,
GUSBP3, LZTS1, PADI4, NRP2, VCAN, LOC57399, H3C12, MID1, SNAPC5, CDKL2, PMS2P5, TIGD6, SCT, PMS2P6, KCNJ13, TEAD4, IGHG2, TRIO, MOG, GAGE12C, PRB4, SGCA, RPGR, ALDOAP2, MYO7A,
HOXD12, XYLB, ABCB4, FOXP3, ATP2B2, SPAG8, PTGER3, GP1BB, LILRB5, TCF3, GPR3, DCBLD2, KRT8P12, SPRR1A, DUX4L3, CC2D1A, IGHG1, ZNF43, SPATA31A3, H3C3, CYFIP2, TSR3, NRXN3, MUC5B, CEACAM1,
SIX1, WIZ, S100A7, KRT23, BTF3P11, DDX6, ITGA3, UNC13A, LOC441259, CCKAR, POLH, TOP6BL, TF, XAGE1B, ARHGEF10, MYH6, COPG2IT1, SPATA31A5, XCL2, SLC16A6, BEND5, HOXD13, NAG18, ARHGAP28, UTP14A,
GUSBP9, DUX4L2, MOBP, H3C2, ZMYM6, BRDT, ADAMTS2, IGHV3-72, H3C8, GAGE5, LAMB4, RCN3, PDLIM5, FRS3, C8A, NLGN1, ZNF440, PAX8, EMX1, RBPMS, SNORA27, PDE7B, PDGFRA, TFAP2B, SPANXC,
SEPTIN5, VNN1, NRG1, AKAP5, ADCY8, GAGE2D, TNNT3, TRO, TNFRSF11B, DLX4, SMR3A, MYH3, ZBTB17, GTF2A1, RREB1, WNT7B, TFPI, BDNF, GTPBP1, SPANXD, IGHA1, NPAS1, SLC6A1, GAGE1, BAZ1B,
IL1RN, ZSCAN12, ATP2B3, NCOR2, TMPRSS4, ITGB3, ADAM3A, LOC100506282, APOB, DNAJB12, LEP, IGHM, TEF, FCAR, ANK2, RPS29P28, SMOX, HAB1, IGHV3-23, SP100, DNALI1, DUX4, TANK, SYT5, CORT,
SUMO1P2, AFF1, B4GALT1, SPSB1, NR2F2, CD24, PLCH1, MYH7, LINC00328, CLU, PLXDC1, ZNF749, SH2D1A, NF2, CPM, RNF6, RPL21P28, GAGE12G, H3C10, SETD2, KCNG1, TSBP1, CASS4, PHLDA1, ERV9-1,
EBF2, CPN2, ZNF711, DUX4L4, ZPR1P1, DLX6, GAGE12H, TAF13, PHF2, GAGE12D, PIGO, CYP7B1, TESPA1, SMARCA1, DUX4L5, SEPT5-GP1BB, GAGE8, DKKL1, CSHL1, DUX4L6, SEMA3A, SPATA31A1, MAF, RAB27B, SPRR2B,
LYVE1, GAGE2E, PKD2L2, H3C11, ADAM22, GBP1, DUX3, MAGI2, FOXA2, MIR622, FABP7, KHDRBS2, IFT74, LIMD1, FLT3LG, JUP, GNRH1, GAGE12J, ANKRD6, H1-5, SCAND2P, ADRA1D, ASAH1, APOBEC3F, CD226,
LCOR, TSPAN2, CHRNA1, GAGE12E, TNP2, LILRP2, EOLA2-DT, TNP1, GAGE7, CEACAM7, TCF7L2, BMP8A, TSSK2, PDX1, MLLT10P1, SIX3, SEPTIN10, CAVIN3, ERG28, PPP1R3A, DLGAP1, ERVK3-2, CYP39A1, TBCE, HMGB3P30,
PDAP1, GABBR2, GAGE6, COL4A3, FRMD4B, BRAP, H3C1, LAMB1, MORC1, SSX1, RUFY3, ZNF81, MMP16, RARB, TUB, ZNF385D, DUX4L8, SMA4, SLC11A1, MAB21L2, ALDH6A1, ABHD8, ALPI, HOXD10, MED16,
PPFIBP1, CD6, RGS9, ADGRF5, CACNB4, KRT8P17, LRRC37A2, PRMT2, SLC12A8, GAGE3, SIGLEC8, IL4, MYH4, MTMR3, GAGE4, ZC3H7B, MAP1A, DSPP, CDH8, LRRC37A4P, TJP3, ANG, LOC100294145, MSMB, SPATA31A7,
CEP112, KRT17, RERE, BTD, POU3F3, GAGE2A, LRTM1, CD28, LRRC37A3, TRPC7, GAGE2B, HTR7P1, AKAP17A, LRRC37A, HPR, FLRT3, DES, ZNF415, POU6F2, ANKRD53, ALDOB, H3C6, SNORD102, BMPR1B, SULT1C2,
MET, KYNU, GUCA2A, RPL21, ZNF165, LPAL2, NEUROG1, SMARCE1P2, PRB1, MAP9, SOX2, GUSBP15, PPP1R2C

Down in PC3 cells (1):
- PPP3R1 (protein phosphatase 3 regulatory subunit B, alpha)
